Organism: Homo sapiens
Source: Harmonizome dataset CMAP Signatures of Differentially Expressed Genes for Small Molecules
Set type: small molecule perturbation
Association: gene-small molecule associations by differential expression of gene following small molecule perturbation
Measurement: gene expression by microarray

Increased expression (97):
- AAK1 (AP2 associated kinase 1)
- ACSL4 (acyl-CoA synthetase long chain family member 4)
- ADGB (androglobin)
- AKAP7 (A-kinase anchoring protein 7)
- AKT2 (AKT serine/threonine kinase 2)
- ANKMY1 (ankyrin repeat and MYND domain containing 1)
- ARID4B (AT-rich interaction domain 4B)
- ATN1 (atrophin 1)
- ATOSB (atos homolog B)
- ATRNL1 (attractin like 1)
- BDNF (brain derived neurotrophic factor)
- CACNA1A (calcium voltage-gated channel subunit alpha1 A)
- CALD1 (caldesmon 1)
- CARTPT (CART prepropeptide)
- CCRL2 (C-C motif chemokine receptor like 2)
- CD53 (CD53 molecule)
- CD86 (CD86 molecule)
- CDK12 (cyclin dependent kinase 12)
- CFAP69 (cilia and flagella associated protein 69)
- CMKLR2 (chemerin chemokine-like receptor 2)
- CNOT9 (CCR4-NOT transcription complex subunit 9)
- COL1A1 (collagen type I alpha 1 chain)
- CYP4F11 (cytochrome P450 family 4 subfamily F member 11)
- DDR1-DT (DDR1 divergent transcript)
- DLC1 (DLC1 Rho GTPase activating protein)
- EFNB3 (ephrin B3)
- EHBP1L1 (EH domain binding protein 1 like 1)
- ERG28 (ergosterol biosynthesis 28 homolog)
- FLJ11710
- GAB1 (GRB2 associated binding protein 1)
- GNG3 (G protein subunit gamma 3)
- GNRHR (gonadotropin releasing hormone receptor)
- GPC3 (glypican 3)
- GPR176 (G protein-coupled receptor 176)
- HLA-DMB (major histocompatibility complex, class II, DM beta)
- HNF1A (HNF1 homeobox A)
- HNF1B (HNF1 homeobox B)
- HYMAI (hydatidiform mole associated and imprinted)
- IFIT2 (interferon induced protein with tetratricopeptide repeats 2)
- IFT27 (intraflagellar transport 27)
- IGHA1 (immunoglobulin heavy constant alpha 1)
- IQCC (IQ motif containing C)
- ITGB7 (integrin subunit beta 7)
- KCNC1 (potassium voltage-gated channel subfamily C member 1)
- KCTD7 (potassium channel tetramerization domain containing 7)
- LIN7A (lin-7 cell polarity scaffold A)
- LLPH (LLP homolog, long-term synaptic facilitation factor)
- MMP14 (matrix metallopeptidase 14)
- MMP16 (matrix metallopeptidase 16)
- MRTFA (myocardin related transcription factor A)
- MYH14 (myosin heavy chain 14)
- MYL10 (myosin light chain 10)
- MYL4 (myosin light chain 4)
- NCOR2 (nuclear receptor corepressor 2)
- NOP16 (NOP16 nucleolar protein)
- NUPR1 (nuclear protein 1, transcriptional regulator)
- ONECUT2 (one cut homeobox 2)
- PCDH11Y (protocadherin 11 Y-linked)
- PCNX1 (pecanex 1)
- PILRA (paired immunoglobin like type 2 receptor alpha)
- PPEF1 (protein phosphatase with EF-hand domain 1)
- PRB1 (proline rich protein BstNI subfamily 1)
- PRB3 (proline rich protein BstNI subfamily 3)
- PRKCQ (protein kinase C theta)
- RARRES2 (retinoic acid receptor responder 2)
- RB1 (RB transcriptional corepressor 1)
- RBP4 (retinol binding protein 4)
- RIBC2 (RIB43A domain with coiled-coils 2)
- RIN3 (Ras and Rab interactor 3)
- RNF125 (ring finger protein 125)
- RPL35A (ribosomal protein L35a)
- RUNX1 (RUNX family transcription factor 1)
- RUSC2 (RUN and SH3 domain containing 2)
- SFRP4 (secreted frizzled related protein 4)
- SIRT5 (sirtuin 5)
- SLC48A1 (solute carrier family 48 member 1)
- SLITRK3 (SLIT and NTRK like family member 3)
- SNPH (syntaphilin)
- STATH (statherin)
- SYNC (syncoilin, intermediate filament protein)
- SYNE3 (spectrin repeat containing nuclear envelope family member 3)
- TAPT1 (transmembrane anterior posterior transformation 1)
- TFF2 (trefoil factor 2)
- TGFB1 (transforming growth factor beta 1)
- TIMM8A (translocase of inner mitochondrial membrane 8A)
- TLE4 (TLE family member 4, transcriptional corepressor)
- TLR8 (toll like receptor 8)
- TMEM63A (transmembrane protein 63A)
- TRD (T cell receptor delta locus)
- TRIM29 (tripartite motif containing 29)
- USP22 (ubiquitin specific peptidase 22)
- VCAN (versican)
- VIPR2 (vasoactive intestinal peptide receptor 2)
- VNN2 (vanin 2)
- XYLT1 (xylosyltransferase 1)
- ZNF155 (zinc finger protein 155)
- ZNF407 (zinc finger protein 407)

Decreased expression (97):
A1CF, ADAP2, ALPK1, ANXA2P3, ARID3B, ASAP1, CAPRIN2, CCNO, CCT6B, CHST10, CIC, CLIP4, CRY2, CST6, CUL9, CYP2R1, DGAT1, DIXDC1, DUSP2, ENTREP1, EPHA2, FBXO31, FCHO1, FOXRED2, FSTL3,
GLB1L2, GNG7, H2AC14, HYI, IFI27, IFI6, IFT140, IL15RA, INPP5A, ITPKB, KLF2, KRT16, L2HGDH, LGALS4, LRCH1, LY6D, LYRM9, MEIS1, MFAP2, MICAL1, MICAL3, MRPL2, MSANTD2, MTNAP1, NIPAL2,
NPIPB3, NRSN2, OAS3, OVGP1, PADI3, PARG, PCDHA6, PCOTH, PGP, PIGQ, PIM1, PLEKHM2, RAB3IL1, RFNG, RFTN1, RFXAP, RHOBTB2, RIC8B, RRAGB, S100A9, SCML1, SDC3, SETD1A, SLC12A5, SLC46A3,
SLC67A1-AS, SLC9A5, SMIM14, SNX15, SPINK4, STARD5, TENT5C, TGFB1I1, TGFBR1, TLR2, TOP6BL, TSPYL2, TSSC4, TTC17, XK, XYLT2, ZDHHC14, ZNF37BP, ZNF442, ZNF480, ZNF747, ZNF787

Gene set: diperodon-6836
